# SARS-BatSRBD_96Hour_23935999_GSE47961

Organism: Homo sapiens
Source: Harmonizome dataset GEO Signatures of Differentially Expressed Genes for Viral Infections
Set type: virus perturbation
Association: gene-virus associations by differential expression of gene following viral infection
Measurement: gene expression by microarray

Increased expression (300):
EIF5, HES1, CHMP1A, FFAR1, EGR1, CYP4A11, ELAC1, ALG10, HAS3, LYSMD1, C19orf12, LOC100507217, MYO9A, IFI27L1, FUBP1, SP100, WAPL, ARMCX5, ABT1, ZNF750, CEBPD, NLRC5, PARD6B, APOBEC3G, ACVR2A,
FOS, CDC23, LSS, KRT19, MYC, POLR3C, TAF12, IP6K3, LOC100996579, JMJD6, PRR15, ZNF222, SLPI, BIRC3, TMED7, VPS9D1, CD47, CINP, PPP1R3F, SLITRK6, CYBC1, PTPRN, ZNF644, HSCB, CYP1B1,
RNF138, BANK1, IER2, AZI2, SNX6, MIS12, RAB5A, FBXO39, SAP30BP, BEND5, EAF2, SAMTOR, ZNF24, MORC3, URB1-DT, FZD8, CHM, STOML1, PCGF6, PIM3, CD55, BTN3A1, CD36, GIMAP2, ZFP1,
UPRT, GNB1L, ZNF646, JAGN1, IL10RA, GLOD4, LCMT2, PDCD10, TNFAIP2, CEBPB, CCDC59, ZBTB6, TTC32, ARHGAP28, OXGR1, MVD, GANAB, DPYSL2, EFNA2, ARRDC2, XRN1, HMGN2, NCEH1, MPDU1, ID1,
PTP4A2, MAFF, ENY2, ALAD, LOC100128644, MIS18BP1, BRCA2, ZNF746, PRSS22, MAP2K6, MITD1, PPP6C, SFR1, PCGF3, ASH1L-AS1, TAC3, TRMT61A, NR4A1, ZNF780B, CDKAL1, ARF6, PER1, ANAPC10, ZNF610, IER3,
ZNF555, INHBC, UMOD, ADH4, TASOR, MAPK11, MSMO1, HSPA13, NCAPG2, ZNF668, RAB2A, BTN3A2, YRDC, DUSP5, CIRSR, SRSF3, TRAPPC2B, MRPS22, EXOC8, RIPOR1, RASSF4, PTEN, RLN3, SLC25A25, GCNT4,
TAF9, ALG11, LCP1, CYP51A1, CLDN12, SAMD8, STYK1, LOC100240735, SRF, SHISA5, CASP8AP2, CHRD, RAB27B, POF1B, LOC79999, EGR2, MICB, ID3, ATOH8, APAF1, SFT2D3, TMTC2, TLNRD1, RELA, LPAR6,
HSPB9, RASIP1, SPACA1, PRPF18, USP30-AS1, SEC22B, ZNF226, SKA2, KIN, SNAP23, SEMA6A, INTS6, NIPSNAP3A, S100A4, HLA-DRA, ALG2, RHEB, NFKBIA, NDST2, ZSWIM9, NUDCD1, SAMHD1, EGR3, LTV1, BCLAF1,
RNF139, TMOD2, LRRC14, NDUFAF6, RIPK2, GNL3, KDM6A, LIPA, SPDEF, PHACTR3, FMR1, GRHL2, MMAA, UBQLNL, CAAP1, UBE2D3, NEDD1, FXN, MYL5, NMI, UBE2Z, EMC9, DCTN5, ALDH1A3, MAGOH,
TUSC1, B3GNT8, TOR1B, HBQ1, SPESP1, LAMA1, CSTF1, IL7R, CERT1, USP3, PGRMC1, SLFN12, LIPT2, NLGN2, ASF1A, RBM4, RBM3, NKPD1, SRP19, TLR7, PLK2, SLC35G1, DMBT1, APOL3, MAST1,
SERPINI1, MYRIP, PCGF5, SLC5A8, VPS50, RETREG3, GTF2H2B, EEF1E1, IRF2BP2, DENR, SIRT6, TSLIG2, MUC15, ZNF217, MIER2, C4orf33, PHETA1, HCAR3, PGBD2, HSD17B7, RBM11, CFI, ZMYM4, ALYREF, THOC1,
DCAF6, RIMS1, LIN9, PDS5A, PSME2, TIPIN, POTEE, DEK, ITM2C, H1-4, JMY, NUFIP1, ZBTB24, DIMT1, FLJ38576, PARP8, SP110, WDR89, MTRNR2L6, JUN, TATDN2, PDCL, PBXIP1, RAB13, NFKBIZ

Decreased expression (300):
NMNAT1 RC3H2 NTPCR PLA2G12A PKN2 LRP8 PAPOLA HMGB1 BRD8 ACOX1 COL7A1 GTF2H5 VPS4B HPF1 ZNF23 MARS1 FAM153A H2AJ UFL1 FLVCR1-DT CCDC88A NEMF NR2E3 RGPD5 NAAA
GOLGA2P5 TALDO1 MINDY2 PLAA SELENOI NAA35 HMGB2 ANAPC1 HSP90AB1 CMC2 ZNF397 RBM12 GNPDA2 SLC71A2 SYNC PYCR2 ZFC3H1 SETD4 KIDINS220 RNF144B HOOK3 DCLK1 THADA UROS SCRN1
FLJ36840 DNAJC3 TIPRL BRAP FAR1 SCRN3 XXYLT1 ZBTB38 TMBIM6 NFXL1 SLAIN2 SMARCAL1 GRAMD1C ATPSCKMT SMARCE1 NBR2 FANCM SDCBP MAP4K5 BMERB1 CCDC28A MPC2 FERMT1 NAA30 RDM1
ESD IRAK4 TOMM40L SACK1B LARS1 SMC6 NUP205 VPS13B LARP4 FAM86C1P TARDBP DDX46 FGD5-AS1 CYRIA ZBED8L KIF1B FXR1 C1orf122 DST PPP2CB AURKA VTI1B CLK4 NOM1 ANAPC5
RBM20 SYTL2 SLC22A15 BTBD7 NDUFB8 SUPT7L FAM120B SEC63 MYLIP EXT2 NR2C1 SEC11A POMGNT1 TRMT44 RO60 WSB2 TARS1 MBOAT2 TRPT1 RNF128 THAP6 ARPC5 LRRC8B ZRANB2 ATP5PD
FBXO27 NEK3 DERA KLHL12 TBC1D22B ELL3 LOC257396 RNF14 ZDHHC23 ZCCHC17 SLIRP DNAJC16 RAB5IF LOC100507460 KLF8 HARS2 PTPN11 LRRC28 AKR7A3 CANX MMS22L SEPHS1 ZNF79 SERBP1 FAM204A
DOCK7 CNNM4 PRDM10 IYD TRNT1 ZMYM6 UBR5 GLS PCNP ZRSR2 GSPT1 EXOC4 PSTPIP1 ATF7IP2 GBA1 LOC81691 EIF3I VPS41 CCDC32 ETF1 SOCS4 ETNK1 SUMF1 DAP3 CTBP2
HARS1 RWDD2B TMX4 OSBPL1A LINC01963 CASP6 CELF4 MARCHF6 HEATR6 EHD3 RBM8A TMEM267 ARLN REST IL18 TOP2B NDUFC1 CBLL1 LOC100287015 HUS1 PSMA7 STT3B SEC61A2 HSPBAP1 AGTPBP1
DSCC1 DENND4A MRTO4 STX12 SS18L1 ZNF721 ZNF778 DPM1 SLC35E1 ZNF436-AS1 UTP20 NETO2 INTS4 PRRC2C KRR1 FAM169A GPR157 MDH1 ZNF311 LOC157562 NDUFB1 RASSF1 FBXO7 KIAA1191 PSD3
WDR75 EPC2 CLASP2 CLCN3 RNF149 PARVA NDUFAB1 CRCP ZNF706 GALNT11 ATP9A SLX4 MAOB SLMAP TSN CAPRIN2 NDUFB2 TYW5 DDX42 BPHL TRMT1L NME6 PM20D2 VPS26B PICALM
SLC60A2 HNRNPA3 MGC34796 TRIP13 SLC7A6OS MRFAP1 PLEKHB2 SETD7 TNFRSF10B CTSK NSD3 PRMT5 PPP1R14B MTHFSD TRIP12 VDAC2 LOC645513 GUSBP15 LOC100233156 RBFOX2 GLB1 PDCL3 TRAPPC4 HECTD1 PARK7
ZNF416 PGBD3 GFOD1 PNPLA7 BUB3 TPD52L2 SLC39A6 ARL6IP1 CCNE1 ACTR3B EEF1AKMT2 ZDHHC20 CCNI RALGAPA1 RUFY1 UBQLN2 PPA1 LNPK COX7B PIR DYNC1LI2 SAMM50 TBC1D9 CTNNBL1 DENND3

Study: GSE47961
Link: http://www.ncbi.nlm.nih.gov/geo/query/acc.cgi?acc=GSE47961
